ETS2 Skin Overexpression GSE74868
Mus musculus, Enrichr library RNA-Seq Disease Gene and Drug Signatures from GEO

Study: GSE74868
Set type: genes differentially expressed between conditions of a GEO RNA-seq study
Resource: http://www.ncbi.nlm.nih.gov/geo/

Up-regulated or higher (497):
Gpr15lg, Ccdc9b, Aco2, Acsl4, Actg1, Actn1, Adam9, Akr1a1, Akr1b8, Akt1, Aldoa, Alox12e, Amd1, Amy1, Antxr2, Ap2s1, Aqp3, Arc, Arf1, Arhgdib, Arhgef17, Arpc1b, Arpc2, Atp1a1, Atp1b3,
Atp2a2, Atp5f1a, Atp5f1b, Atp5f1c, Atp5mc3, Atp5pb, Atp5po, Axl, B4galnt1, B4galt1, Bach1, BC100530, BC117090, Bhlhe40, Bpifa2, Btf3, Btg2, Bzw1, C1qbp, C1s1, Cad, Cald1, Calm1, Calr, Calu,
Canx, Capg, Capn2, Capns1, Caprin1, Capzb, Ca12, Ca13, Casp1, Casp3, Cct2, Cct3, Cct5, Cct8, Cd151, Cd24a, Cd44, Cd63, Cd74, Cd82, Cdcp1, Cdh3, Cdhr1, Cdk4, Cfl1,
Cgnl1, Chchd2, Chia1, Ckap4, Clca3a2, Clic4, Cluh, Cnbp, Col23a1, Cox4i1, Cox6a1, Cox6b1, Cox8a, Coxfa4, Cpd, Ctsb, Ctsc, Ctsd, Cxadr, Cxcl1, Cxcl16, Cyc1, Ddit4, Ddost, Ddx21,
Ddx3x, Degs1, Dhcr24, Dnaja1, Dnase1, Dusp6, Dusp7, Eef1a1, Eef1b2, Eef1g, Eef2, Ehf, Eif3b, Eif3c, Eif4a-ps4, Eif4a1, Eif4g1, Eif5a, Emb, Enah, Eno1, Eno1b, Epcam, Ephb4, Erap1,
Ets2, Fabp5, Fam162a, Fam167a, Fat2, Fbxl5, Fgfbp1, Flna, Flnb, Ftl1, Galnt1, Gapdh, Ggct, Gk, Glrx, Gm10053, Gm10076, Gm10123, Rps18-ps6, Gm10275, Gm10288, Atp6-ps, Uba52rt, Gm12918, Gm13394,
Gm15427, Gm15459, Gm15772, Ubb-ps, Rpl35rt, GM20390, Gm28439, Gm28661, Gm4366, Ahcyl, Gm5641, Gm7336, Gm7536, Gm9794, Gm9843, Gnai2, Got2, Gpx1, Gpx4, Grn, Gsdmc, Gsdmc2, H2-D1, H2-K1, H2az1,
H2bc7, Hacd3, Has3, Hif1a, H13, Hnrnpa2b1, Hnrnpab, Hnrnpf, Hsp90aa1, Hsp90ab1, Hsp90b1, Hspa1b, Hspa4, Hspa5, Hspa8, Hspa9, Hspd1, Hyou1, Icam1, Idh3a, Ier2, Ifitm2, Ifitm3, Igsf3, Il4ra,
Irf1, Itga3, Itm2c, Jak1, Jun, Junb, Kctd12, Kpnb1, Krt14, Krt16, Krt17, Krt6a, Krt6b, Krt79, Lad1, Large2, Lasp1, Lcn2, Ldha, Lgals3bp, Lgals7, Lgi2, Lima1, Lrrc59, Ltbr,
Luzp1, Ly6c1, Ly6e, Ly6a, Mafb, Map7d1, Mapk6, Mcm2, Mcm3, Mcm5, Mdh1, Mdh2, Metap2, Mgst1, Mknk2, Mlf2, Mmp13, Mmp14, Mmp3, Mmp9, Moxd1, Msn, mt-Atp6, mt-Co1, mt-Co2,
mt-Co3, mt-Cytb, mt-Nd1, mt-Nd2, mt-Nd5, mt-Nd6, Mybbp1a, Myh9, Myl12a, Myl6, Myo1b, Myo1d, Nadk, Nap1l1, Nars1, Nbl1, Ndufs2, Nectin1, Nedd4, Nfe2l2, Nfkb1, Niban2, Noct, Npc2, Npm1,
Nucb1, Nucleolin, Odc1, Osbpl8, P4hb, Pa2g4, Pabpc1, Padi3, Palld, Parp14, Parp8, Pbx1, Pcbp1, Pcdhgc3, Pcna, Pdia3, Pdia4, Pdia6, Pfn1, Pgam1, Pgk1, Phb2, Phc2, Picalm, Gpi1,
Pkm, Plagl1, Plau, Plet1, Plxnb2, Pnp, Postn, Ppia, Ppib, Ppp1ca, Ppp1cc, Prdx1, Prelid1, Prep, Prkar1a, Procr, Psmb10, Psmb4, Psmd2, Psme1, Psme2, Ptbp1, Ptbp3, Ptk2b, Ptp4a2,
Pycard, Rab31, Rab5c, Rack1, Ran, Rbm3, Rcc2, Rcn1, Rgs12, Rnase4, Rnf144b, Rnf213, RP24-560O24, Rpl10, Rpl10-ps3, Rpl10a, Rpl10a-ps1, Rpl13a, Rpl14, Rpl17, Rpl18, Rpl18a, Rpl19, Rpl23a, Rpl24, Rpl27-ps3,
Rpl27a, Rpl28, Rpl28-ps1, Rpl3, Rpl3-ps1, Rpl32, Rpl36, Rpl4, Rpl41, Rpl6, Rpl7, Rpl7a, Rpl8, Rpl9, Rplp0, Rplp1, Rplp2, Rps10, Rps11, Rps12, Rps12-ps3, Rps13, Rps14, Rps15, Rps15a,
Rps16, Rps16-ps2, Rps17, Rps18, Rps2, Rps2-ps13, Rps20, Rps21, Rps23, Rps23-ps1, Rps24, Rps25, Rps26, Rps27, Rps27a, Rps29, Rps3, Rps5, Rps6, Rps6ka1, Rps6ka4, Rps8, Rps9, Rpsa, Rpsa-ps10,
Rrm2, Runx1, S100a6, Sbno2, Sdcbp, Sdhd, Sec14l1, Sec14l2, Sec61a1, Serbp1, Serinc2, Serp1, Serpinb1a, Serpinb3a, Set, Sfn, Sgk1, Sh2d5, Sh3bgrl2, Sh3bgrl3, Shc1, Slc16a1, Slc25a3, Slc25a39, Slc25a5,
Slc38a6, Slc39a8, Slc3a2, Slc43a2, Slc66a2, Slc7a5, Slc9a1, Slfn9, Smox, Smr3a, Smtn, Snx5, Socs3, Sostdc1, Sprr2a1, Sprr2a2, Sprr2a3, St3gal1, Stard5, Stat1, Stfa3, Stom, Surf4, Susd6, Synpo,
Taf4b, Tapbp, Tax1bp3, Tceal9, Tgfa, Thbs1, Tinagl1, Tkt, Tle5, Tmem176a, Tmem176b, Tnc, Tnfaip1, Tnfaip2, Tnfrsf1a, Tnfsf10, Tpd52, Tpi1, Tpm2, Tpm3-rs7, Tpm4, Tram1, Trim8, Trp53i11, Tuba1c,
Tubb5, Txn1, Uba1, Uba52, Ubc, Uhrf1, Uqcrc1, Uqcrc2, Uqcrh, Urah, Vav3, Vdac2, Vdr, Vmp1, Wbp1l, Xdh, Ybx1, Ywhab, Zdhhc17, Zfand5, Zfp36

Down-regulated or lower (498):
6820431F20Rik, Abcc1, Abcc5, Abcd3, Ablim3, AC149090, Acad9, Ackr4, Acp3, Acsbg1, Acsl1, Actn4, Adamts14, Adcy6, Add1, Adgra3, Adgrg6, Afdn, Aff1, Aff4, Ago1, Ago4, Agrn, Ahnak, Ahnak2,
Ahr, Ak4, Aknad1, Ankhd1, Ankrd11, Anln, Anp32a, Anxa1, Anxa2, Anxa8, Apcdd1, Apoe, Aqp1, Arglu1, Arhgef12, Arhgef28, Arhgef4, Arl4a, Arl4c, Arl6ip1, Arrdc3, Atf7, Atl3, Atp2b4, Atrx,
Bbox1, Bcam, Bmp3, Bmpr2, Bnip3, Bpnt2, Brwd1, Btg1, Calm4, Camkk1, Camsap3, Capn1, Capns2, Card10, Card14, Cav1, Cav2, Cavin1, Cbl, Cbs, Ccl27a, Ccnd2, Ccni, Ccnl2, Ccnt2,
Cd109, Cd36, Cd55, Cd9, Cdc42bpg, Cdh1, Cdh13, Cdkn1a, Celsr1, Celsr2, Cenpf, Cep350, Chd7, Chdh, Chit1, Chl1, Chst15, Ckap5, Clasp2, Cldn1, Clip1, Clip4, Clk1, Clstn1, Clu,
Cobl, Col17a1, Col18a1, Col4a1, Col4a2, Col4a5, Col4a6, Col7a1, Coxfa4l2, Cpsf6, Cpxm2, Crip2, Csnk1a1, Cst3, Ctdsp2, Ctnnal1, Ctnnd1, Cttnbp2, Cux1, Cwc22, Cxcl14, Daam1, Ddr1, Ddx17, Ddx5,
Ddx6, Dennd4c, Dgka, Diaph1, Dip2b, Dmkn, Dsc3, Dsg1a, Dsg1b, Dsg2, Dsg3, Dsp, Dst, Dstn, Dusp1, Dusp11, Dync1h1, Dynlt3, Efnb2, Efs, Egr1, Ehd2, Eif4a2, Eif4g2, Emp1,
Epb41l4b, Ephb6, Ephx1, Eps8l2, Erbb3, Esrp1, Esrp2, Etl4, Etv3, Evpl, Exph5, Fabp4, Fam234b, Fbxo32, Fcgbp, Fgfr2, Fnbp1, Fos, Foxn3, Fry, Fth1, Fubp1, Fus, Fxyd3, Gan,
Gas6, Gata3, Gga2, Ggta1, Gja1, Gls, Gltp, Glud1, Ccl27al, Gm17131, Gm21092, Gm29216, Gm42927, Gnai1, Gnptab, Golga4, Golgb1, Golim4, Gpsm2, Gsn, H1f0, H3f3a, H60c, Hmgb1, Hmgcs1,
Hmgn1, Hnrnpdl, Hnrnph1, Hnrnpu, Hnrnpul2, Hp1bp3, Hpgds, Hr, Hspb8, Hspg2, Htra1, Huwe1, Iffo2, Ifngr1, Igfbp3, Ikzf2, Il1r2, Il1rn, Il20ra, Il20rb, Il33, Il1rl2, Il6st, Ino80d, Ints6l,
Ipmk, Iqgap1, Irf6, Itga6, Itgb4, Itih5, Itm2b, Itpr2, Itpr3, Itprid2, Ivns1abp, Jag2, Kdm3a, Kif13a, Kif21a, Klf3, Klf4, Kmt2a, Kmt2c, Kmt2d, Kmt2e, Krt1, Krt10, Krt15, Krt25,
Krt5, Krt71, Krt77, Krt80, Krtdap, Ktn1, Lama3, Lama5, Lamb3, Lancl1, Lars2, Leng8, Lgals3, Lgr6, Lifr, Limch1, Limd1, Lmna, Lnpep, Lrp1, Lrp4, Lrrc8b, Ltbp4, Luc7l2, Luc7l3,
Ly6d, Macf1, Maf, Map3k1, Map4, Mapkbp1, Mbnl2, Mcl1, Mdm4, Mef2a, Megf9, Mga, Mgll, Micall1, Mindy2, Mink1, Mki67, Mprip, Mt2, Mxd4, Mycbp2, Myo1e, Ndfip2, Ndor1, Net1,
Nfat5, Nfatc3, Nfix, Nhsl1, Nisch, Nktr, Nlrc5, Notch1, Npepps, Nr3c1, Nrbp2, Nrip1, Nsd1, Numa1, Oas1f, Oga, Ogt, Oplah, Osbpl5, Oxct1, P3h2, P4ha1, Pafah1b1, Paqr5, Pcmtd1,
Pdcd4, Pdzd2, Pecam1, Perp, Pfkp, Pgap1, Phip, Phospho1, Pkp1, Pkp3, Pla2g2f, Plec, Plxnb1, Pnisr, Pof1b, Pou2f3, Ppl, Ppp2r2c, Ppp2r3a, Ppp2r5a, Ppp2r5c, Ppp3ca, Prom2, Prrc2c, Prss23,
Prxl2a, Ptgfrn, Ptms, Ptpn13, Ptpn14, Ptprb, Ptprs, Pum2, Purb, Rab10, Rab18, Rab22a, Rab3d, Rad21, Rapgefl1, Rarg, Rasa3, Rasgrp1, Rb1cc1, Rbm39, Rbm5, Rcan1, Reep5, Rev3l, Rmnd5a,
Rnh1, Rora, Rsrp1, Rtn3, S100a10, S100a11, Satb1, Sbsn, Scd2, Scel, Scin, Sdc4, Sema3c, Sema3d, Serpina3h, Serpina3i, Serpinb2, Serpinb5, Serpinb8, Sf3b1, Sfpq, Sfxn3, Sh3d19, Sh3pxd2a, Sh3rf2,
Sik1, Slc12a6, Slc16a14, Slc22a4, Slc24a3, Slc2a12, Slc38a2, Slc6a2, Slc6a6, Slc7a6, Slco3a1, Smad5, Smg1, Smo, Smoc2, Snrnp70, Son, Sox6, Sp1, Sp3, Sparc, Sparcl1, Sptan1, Sptbn1, Sptbn2,
Srpk2, Srrm2, Srsf5, Stag2, Stim1, Stmn1, Stox2, Stxbp3, Sun1, Syne2, Sytl1, Tacc2, Tacstd2, Tanc1, Tardbp, Tax1bp1, Tchh, Tecr, Tenm4, Tet3, Tgfbi, Tiam1, Timp3, Tlcd3a, Tmem245,
Tmem43, Tmem45a, Tmem65, Tmem72, Tmsb4x, Tnfrsf19, Tnk1, Tns4, Tnxb, Tob1, Tollip, Top2b, Tppp, Tpt1, Trim29, Trim7, Trp53inp1, Trp63, Ttc14, Ttc3, Tuba1a, Tubb4b, Tuft1, Txnip, Ubn2,
Ubp1, Ubr4, Ugp2, Usp22, Usp24, Utrn, Vat1, Wdr47, Wls, Wnk1, Wnk2, Wnt3, Wnt4, Wnt7b, Xpo1, Ybx3, Ywhaz, Zbtb7b, Zc3h11a, Zfp266, Zfp36l2, Zfp652, Znrf2
